Organism: Homo sapiens
Source: Harmonizome dataset LINCS L1000 CMAP Chemical Perturbation Consensus Signatures
Set type: small molecule perturbation
Association: gene-small molecule associations by differential expression of gene following small molecule perturbation
Measurement: gene expression by L1000 assay

Decreased expression (2):
- DNM1L (dynamin 1L)
- IKZF1 (IKAROS family zinc finger 1)

Gene set: dibutyltin-diacetate
